# GSE157383 6 V 1 ABEMACICLIB HUMAN

Organism: Homo sapiens
Source: Enrichr library RummaGEO DrugPerturbations 2025
Set type: genes differentially expressed after treatment with a drug or compound
Resource: https://rummageo.com/

Up-regulated or higher (1352):
TMEM169, CAPN1, ROPN1L, CPE, FAM184B, TMEM231, ATP8B2, ITGB4, TMEM150C, ZNF316, ANXA11, SPMAP2, NAGK, CD109, RPS6KA1, DELE1, SYT1, RHOBTB2, AP4B1, NBPF6, PRMT6, TEX15, TBC1D9, FOXP2, STON1,
PKIA, KIF1A, HOMEZ, B4GALNT1, INPP1, CRISPLD1, AKAP13, VXN, KRCC1, REEP2, LANCL2, GREB1, DUSP13A, PCDHB8, PSMD7, EN2, PDLIM3, PCDHGC3, CORO2B, LAPTM4B, SMOC2, SLC1A1, C3orf80, LRRN2, TFDP2,
SMCHD1, MICB, BID, FAM107B, TSPYL4, JAK2, ATP6V0A4, CRABP1, AOPEP, ATXN7, VPS13A, S100A10, ZNF469, STAT4, ABTB2, ZFYVE21, VAPB, GPR65, PDE3B, SOX2, CDPF1, CUL7, GAS6, HEY1, TGFB1,
CTPS2, PCDHA11, IL15, CBFA2T3, DNPEP, MSRB2, BCAS3, MRNIP, DSE, MUC20, RAB7B, ANOS1, ZNF608, SLC22A31, CCDC159, RHOQ, SERGEF, CCDC88C, FLVCR2, HSDL1, BACE2, HSPB1, RMDN2, DBNDD1, MXD4,
TUBB3, PKP2, STC2, SEMA3C, ADGRV1, CD8A, LINGO1, CAMK2B, PROC, CBR1, SULF2, PCDHB2, IGF2BP2, PDLIM1, TSPAN3, TUBA1A, CITED4, KLHL5, CLIC5, HDAC1, CRYL1, GLDN, COL21A1, LPCAT1, SIAH3,
PRKCA, PCDHA10, PCDH18, ACO1, COPZ2, LMO2, RMND1, NMNAT3, FOXI3, COL5A1, TSTD1, RNF145, PTGES, CHRNA5, GSTM3, PSMD6, NR2F2, RET, BLVRA, CSDE1, STOX2, SIDT1, GLIS2, RGS8, ASPHD1,
DTD1, KLK13, ASPNAT, ASCL2, IL6ST, SLCO4C1, VWA7, PDK4, EEIG2, KIF12, LRRC10B, ACP6, PITX2, ARFGAP1, NPTXR, PDLIM2, GNAQ, LEF1, UGT3A2, HES2, ATP8A2, CIART, AADAT, UBE2QL1, ELOVL4,
GSTA4, TRPV3, CLTCL1, SLC25A39, SLC7A2, PPP1R2, TUBB2A, MYO5C, TANC2, PXDN, ZNF701, FGD3, ALDH5A1, PPP1R9A, MICAL1, SLC25A18, UPK3A, MRC2, IL24, WDR59, FAM181B, EFHC2, FKBP9, NFASC, ZBTB10,
PCDHGA4, TPBG, FSCN1, ZNF878, DNMBP, AMPD3, LRP12, TRNP1, KCNU1, TMPRSS11A, LRPAP1, KLF12, P2RX5, NEUROG2, FRY, EXOC6B, CCDC69, PNMA1, CHGA, RSPH1, GCSH, NECAB2, NCR3LG1, PDPR, MRPS21,
CYP4B1, HNRNPLL, P2RX2, C1orf226, ADGRL2, F2RL1, MAP6, NUAK1, STEAP4, ZNF229, TCF25, STAT5B, GALC, KCNMB4, HIF1A, KDM5B, PARP8, NBPF10, CAV2, CORIN, WASHC5, MDGA2, MATCAP2, FAM171A2, PRELID3B,
GPER1, COL3A1, NIBAN1, RYR1, RHOBTB3, CNGB3, PLBD2, ONECUT1, UBE2L6, ST8SIA4, MROH1, SNCB, PGAP1, TAF7, NIPSNAP3B, SATB1, MPP7, COPB1, TMEM167B, DNAJC5, BMPER, ZNF197, EVA1B, SMARCE1, CXCL16,
PDGFRL, SOX3, ERG, SLTM, ARHGAP18, SNCG, RIPOR1, ATXN7L3B, CTSL, MSL3B, TACO1, AKR1E2, CPM, TENM3, ZBED1, SORT1, HLA-F, SNX29, KLF7, VIM, TRPC6, WIPI1, CERCAM, ANKS6, APLP2,
NRCAM, NMNAT2, TFPI2, HR, PANX2, LGALS3BP, OGDHL, L1CAM, SOX4, ADCY1, ZNF597, ELP5, KLHDC8A, PCBP3, SLC22A15, ATP9A, RABGAP1L, DHRS1, ANKRD42, AP5Z1, MARCHF8, CPT1A, BMP6, TMEM45A, DENND2D,
KLHL36, FAM169A, TCEAL4, AHNAK2, KIF3C, HMG20A, NRAS, TENT5C, FZD7, TSPYL5, VPS9D1, FRMD3, ZNF618, NKX2-8, GLUL, TMEM64, CHEK2, KRT8, CHN1, DNAH5, SIAH2, RNF223, CRACR2A, FBP1, TMCC3,
PRPH2, AMZ1, PLCB1, CUX1, AHNAK, NRP1, OSBPL9, BCAS2, CT83, C16orf96, SSH1, OXCT1, SORBS2, SAMD4A, TMEM245, RTL10, NRG2, OPTN, GALNT5, ITFG2, RPS13, SEMA3E, MPG, KIAA0513, ZNF710,
SPESP1, DIRAS1, CTNND2, CHMP1A, TSPYL1, MUC3B, ODAD2, ARHGAP44, ZNF761, GJB3, ZC3H8, SH3D19, LTBP4, COL6A2, PCDHB5, CCNA1, PDE9A, NUP210L, ZNF75A, KRT19, NBPF4, NIPAL1, CAMK1D, DCLRE1B, CTTNBP2NL,
ATP5MC1, ZNF217, CPPED1, KCNF1, SDK1, ACAA1, KCNK5, SH3BP5, DMTN, GJA3, ZSWIM5, FOSL2, TNFRSF11A, TPD52L1, NAB2, RBBP7, IST1, RBPMS2, MYO10, WNT6, IBSP, FAR1, TYW2, OPRD1, ANGPT1,
IQSEC2, DCAF7, PCDHA7, DOK1, CNNM1, PGM5, IL17D, CHD3, EMB, CTSH, BMPR1A, PDHA1, SYNPO2, KCNK13, SUPT4H1, RAB31, AK3, GLCCI1, MTMR7, FANCC, TCFL5, ALDOC, ADAMTS9, SOCS3, NBPF14,
TIMP2, TMSB10, PLBD1, IGSF11, SPSB4, NPIPA9, BIN2, GNG10, PELI1, PITPNM2, IL20RA, SPRYD3, HIPK1, GJB2, PPP3CA, FBXO17, CLEC18B, SOX9, ELAPOR2, CCDC185, BCO1, MYO1B, TMOD2, PIEZO1, RAB32,
TMEM43, FAM120A, SCUBE2, TGIF1, BARX2, PCTP, MAP2K6, PGR, FGFRL1, EPB41L1, PKD1, IL2RB, GALP, CEP112, CACNG4, DSPP, DYSF, IL32, TAGLN2, UXS1, GALNT12, CEMIP2, PLEKHG5, MAPT, HS6ST3,
C9orf50, COL18A1, DLC1, CCDC74B, FZD9, ALG2, MGAT4A, KCNJ4, TACSTD2, CLTC, MOV10, TRAPPC2L, ADAMTS15, GABRA1, NBPF15, JADE2, SHISA4, SEC61B, GPRC5A, PCDHAC1, SGK3, RNF180, ADGRE5, GPC6, HOXB13,
ZCCHC12, ZNF572, OXCT2, TH, NPTX1, PPM1D, PTPRQ, NINL, SEPTIN10, PCDHGB1, FRS2, PREX1, COG1, STAT1, KLF10, FGGY, TMEM213, MGMT, LHX6, CMYA5, GPR158, PRKD3, LUZP2, BRINP2, CRACDL,
SGSH, BHLHA15, IL13RA1, SEC22B, RASSF8, BEX3, SGPP1, ACAA2, SRPX, CORO1C, C14orf132, NPC1, TMPRSS3, ARL8B, PRKAR2B, BSPRY, PRTG, VAX2, RBM38, BHLHE41, SUSD3, SULT2B1, SFXN2, OR4A47, AP1G2,
TRRAP, PFN2, ZNF134, TMEM26, FMNL3, APRT, HIP1, MYO16, ATRNL1, SEL1L3, NPAS3, TMEM229B, HSPA12A, EVL, TFAP2C, NXNL2, C1GALT1C1L, PGAP6, FRAS1, PODXL, BLMH, DSCAML1, SLC19A2, PAIP2B, HUWE1,
LNX1, SPTBN2, NDUFV3, CTHRC1, ZNF486, SMTNL2, ZMYND8, FOXC1, COL14A1, BEST4, SLC16A3, ANKRD34B, MICAL2, MARCHF10, PLEKHB2, ZNF433, ARHGEF28, FKBP11, HOMER2, HLA-DRB1, ANTXR2, TAF13, SLC25A6, FECH, PTPRE,
PCDHB13, NPTN, CFAP46, IGFL4, NPEPL1, C19orf81, CNNM4, SMAD3, GASK1A, PRR5L, BASP1, SMG8, GLS2, FOLR2, SRR, ZNF813, PTPRK, SPATA2L, SOBP, ARIH1, TRANK1, HABP4, ENPEP, IRF5, PMEL,
ARK2C, ZIC1, SLIT3, SSTR3, ARHGEF4, KRT15, UPK3BL1, COX19, PPP1R12B, NUDT7, WASF3, PRKAB2, ITGB1, ACAD10, ATMIN, CLMB, RNFT1, PI15, PLEK2, HOXB6, PHTF1, AK7, GNG13, CLDN23, TRAPPC2,
PEAK1, LOXL2, TCAF1, PARP4, BBS5, MXRA7, HACD1, MIB1, SNTB1, RAB11FIP4, GLG1, RSKR, EFR3B, PGBD5, RASGRF1, PDE4DIP, PCNX1, MAOA, BAG2, ST8SIA6, FARP1, ERICH2, METRNL, XPC, GPX3,
GYG2, PITPNA, HDHD3, PLPPR5, RAI2, ASXL2, LURAP1L, ZNF516, HOXB7, PARVA, GIPC1, MLXIPL, NOS1AP, BATF, APBB2, TMSB4X, ELOVL2, MAB21L3, ZIC2, GLIS3, ECH1, PCDHGA2, ZDHHC2, DEF8, GLDC,
MAT1A, ZNF488, TUBD1, PCSK1N, ITIH2, MAPK11, PCDH7, SGTB, DOCK8, CCDC170, MLYCD, ANK3, PPP1R1C, ZKSCAN7, GAB2, CA4, PTPRN2, GPSM1, RDX, VCF1, SLC25A24, TSR1, ANAPC15, DCPH1, USP32,
FN1, HDAC11, PPL, CYP2J2, WWP2, SOD2, RAB30, CHLSN, MRPS23, CELSR1, PODXL2, RPS17, CHST7, MAP4K4, ABCA5, FAM13B, ACADVL, STMN3, TMEM132A, DOK7, ERV3-1, IFT57, MCCC2, RPL26, MAP7D3,
SP140L, TEAD1, ZNF778, ASMTL, PCGF5, HOXA7, TBX2, ARHGEF10L, CRACD, EME2, ZNF69, MED11, HENMT1, SULF1, PXMP2, STXBP5L, GOSR2, ABCG2, ZNF730, BBS10, SEC24D, EIF5A2, CTSV, MTSS2, ROCK2,
HIPK2, CACNB4, STARD13, BMPR2, INPP4B, DCAKD, TRAPPC1, MCHR2, PPP1R3C, FZR1, NXN, RAMP1, NLRP4, GMPR, PPM1J, MDK, BMPR1B, TBC1D1, NFATC2, PIP4P2, NTN1, TMPRSS4, NEK6, EPHX4, PEX11A,
SNX10, SLC43A2, LTC4S, KCNK6, SYT8, HSPB8, FRMD5, INAFM1, SCD5, GRIK3, ADAMTS17, C1QTNF6, SLC25A43, DSCAM, PCDH10, QSOX1, ESR1, CRIM1, NAXD, MFGE8, SLC6A4, RAD51C, TRIM2, UPF3A, BEX5,
DHRS2, EEIG1, ZNF347, AMIGO1, FREM2, FGF12, ANKRD18B, CDH15, SLC39A6, SLC9A7, OR4F17, MXRA5, IDNK, ENOSF1, YPEL2, TFPI, KRT37, PYGO1, GRIA2, DYRK3, HEATR6, CACNA1H, PAX5, MAN1A2, NDRG2,
BCAS4, SLC52A1, SYK, CD276, PTRH1, ARHGAP31, TBC1D8B, MAN2B2, NR4A2, MSI2, WSCD1, KLK12, NEO1, PCDHB3, OTOGL, PKIG, SRGAP2, HOXA11, TMEM163, THEM4, SLCO3A1, SLC25A42, PCDHGA8, MYH10, ST6GALNAC5,
GDF11, RTN4, MAGI3, TRPM7, CYTH3, APPBP2, PDE8A, C11orf96, FNDC4, ADAT1, TP53, ACSS3, SESTD1, RAMP3, ST6GALNAC4, PEDS1, BORCS7, XYLT1, ZFYVE28, F5, SCNN1B, COL5A3, CLPSL1, LPIN2, RIMKLA,
BCHE, HHIPL2, ERBB4, ZNF320, SPIN3, VHL, SOWAHC, FRMD7, HEYL, IREB2, PCDHGA3, SUMF1, LAMB1, PCDHA1, IGSF3, SSBP2, USP8, ADAM9, ATP7B, SKAP2, RBP1, PPP3CC, TTC39C, HMGCL, FCMR,
FXYD6-FXYD2, PTPN1, RAP2C, ACAD11, DIRAS2, FHL2, PRDM6, PYROXD2, ARHGDIG, NFATC1, SLC16A9, SYT10, RNF114, BAG3, SORBS3, ABAT, HRH2, MGA, TESC, CD47, CAPZA1, VPS11, PCDH9, IGFBP2, MYO5A,
HECTD2, BMP8B, SMG6, CA5B, AIF1L, SPEG, TLK2, EML1, PRKD2, CRLF1, SOX8, NEBL, LGR4, ACSS1, PFDN4, NAIP, NCF2, COL9A2, DYNLL2, ULK1, HPS5, MYL12B, PRSS22, FAM171B, ZBTB37,
DMRTA1, B3GALT5, TRIM56, SYAP1, GABRD, IFITM1, RNF2, CYRIA, PHLDA3, FKBP15, PAQR7, PLEKHA7, EZH1, UACA, TRPV4, SLC4A10, TFF3, LAMTOR5, ARMC9, GNB5, RAVER2, ARMCX1, RSBN1, GALNS, CELSR2,
CHST10, AIFM2, CDON, GID8, YES1, TENM4, LXN, ARMCX3, ENTREP1, PACSIN1, HLA-A, MPHOSPH8, CLCC1, PCSK6, UBE2E2, SEMA3A, CDH19, ZIC4, AFAP1, PALLD, NNT, TGFA, THOC7, TRIM54, SGSM2,
TPD52L2, ACADL, MPND, BICD1, SPART, UGDH, SYNGR3, MMEL1, COCH, FOXD3, IGDCC3, ATRX, RIMKLB, SPATS2L, ARL5B, SLC66A3, APCDD1, MEIS3, VASH1, MYH14, GSN, TRERF1, NBPF1, TCHH, KITLG,
CCNJL, OSBPL8, KCNJ8, SRRM3, MATK, VWDE, RPS6KB1, CADPS, LMX1B, SLC37A3, GRB14, RPRM, NAB1, AP1G1, MIPOL1, ZFAND3, TIMP1, ODAPH, TRNT1, SEPTIN8, LRFN4, PCDHGA6, JMJD1C, SAGE1, HCN4,
SLC1A2, RGS16, SEC14L1, KCTD11, KRT80, CYB561, PERP, OLFML3, PRPS2, VWC2L, EPDR1, TBX1, RAPGEFL1, UVSSA, TMEM178B, FAHD2A, R3HCC1L, SPAG9, OSR2, SNX30, NOTCH2NLB, UPK3B, GRN, C12orf75, BEND6,
IFITM3, FAM78B, FERMT1, RIN3, HSD17B14, SLC12A5, AMMECR1L, A4GALT, MYL12A, CD164L2, CYB561D1, BMP7, DOCK10, FAM89A, IDH2, CDKL5, SIAE, EFEMP1, CHD6, SYCE1L, PHYH, TRIM5, PALM, BCL2L10, PCDHB16,
TOX2, RHCG, SYTL2, PLEKHB1, CDYL2, TRIM25, ACADS, CDK20, PARD3, NEIL2, CCDC184, MESD, PLCD3, GULP1, SFTPD, GPR27, LRPPRC, ZSCAN18, LMBR1, CIITA, LAMP3, ATP11A, BMAL2, SELENOM, AGRN,
GPR139, CLYBL, RBM24, PDPK1, IDUA, ARHGAP24, ACOT9, ATP1A4, RAB15, DNAJC22, HLA-DRA, HECW2, ANKRD35, CLN8, RIMS1, ALAD, TLCD2, SOX5, RASA4B, GNB4, BCL2, SLC35D2, ZBTB4, HMGCLL1, SPNS1,
ABR, GFRA3, SHTN1, PDLIM5, SOWAHB, YBX3, PTPN21, TSPAN2, STAT3, SCAF11, VSIG10, NCOA3, SYT7, SCRN2, ARSD, SLC29A4, BBLN, NT5C2, OSGIN1, ESYT1, PPM1K, XG, ZNF544, MPV17, MYCBP2,
ATP13A4, PCYOX1L, MCOLN3, ANGPTL8, SSPN, ABHD17C, KIF16B, COL23A1, FTCDNL1, HLA-DRB5, CIBAR1, CD44, HSPG2, SKIC8, PLPPR3, RCAN2, ZNRF1, CHTF8, SORCS2, RHBDF1, SCAMP5, TMEM131L, MATN3, KCNG1, MCFD2,
GSC, GLIPR2, PBX4, HTRA1, ACKR2, ATP11B, STUM, PLOD2, SCARB1, SYPL2, AMOT, WDR47, SALL4, SLC25A25, UST, OSMR, SLC2A1, MAP2K4, PLSCR4, JAK1, NPC1L1, FKBP1B, WFDC2, KCTD21, SERPINE2,
SGMS2, COBL, GRTP1, SLC35E3, FAM135A, ZNF880, RASA4, WDR13, TGOLN2, LUZP1, EMILIN3, GAN, CALHM2, EYA2, ADPRH, KCNH2, RGS6, CCDC74A, MSI1, ABHD2, TBC1D5, DENND5A, TRIM33, CALHM6, LCA5,
MED13L, PKM, SLC5A12, EEF1AKMT3, ELAPOR1, GPR68, ATP2B1, ANKRD52, DCDC2, TRIM37, RRAS2, EMID1, MAP10, SPTSSB, RIOK3, SERPINA5, IGF1R, SPTB, FRK, SLC30A3, ARPC1B, ARCN1, NPAS2, DRC4, SARM1,
PKIB, DDX43, MAP1LC3B, AP3M1, CFL2, RBM8A, HHEX, HEY2, HPN, NTSR1, CACNA1C, SYT3, ADIPOR2, PRKCE, RASA3, PLSCR3, MC1R, KDELR3, ANXA3, KRT18, QPCT, TAFA5, VANGL1, DOCK6, CFH,
SRGAP1, MACF1

Down-regulated or lower (1507):
A1BG, AAAS, AATF, ABCA3, ABCB7, ABCB8, ABCD1, ABCG1, ABHD14A, ABHD5, ABHD8, ABLIM1, ACBD3, ACOT8, ACSL1, ACTL6A, ACTN2, ACTR1A, ACTR3, ACTR5, ACTR6, ACTR8, ADAM10, ADCY2, ADGRG1,
ADGRL1, AGFG1, AGPAT1, AGPAT2, AGTRAP, AHSA1, AIDA, AK1, AK2, AKAP5, AKR7A3, AKT1, ALDH4A1, ALG11, ALG3, ALG9, ALKBH3, AMMECR1, AMZ2, ANAPC2, ANKRD22, ANKRD34A, ANKRD40, ANKRD54, ANKRD9,
ANO1, ANP32A, ANTKMT, AP2M1, APBA3, APBB1, APLP1, APOBEC3B, APOBEC3D, APPL1, APTX, AQR, ARAP1, AREG, ARF1, ARF4, ARFGEF3, ARG2, ARHGAP11A, ARHGEF16, ARHGEF3, ARHGEF35, ARHGEF5, ARIH2, ARL6IP1,
ARL6IP4, ARMC1, ARMC7, ARMCX2, ARRDC1, ARV1, ASCC2, ASF1A, ASPH, ASXL1, ATAD3A, ATAD3B, ATG4A, ATG5, ATG9B, ATP2A1, ATP5F1A, ATP5IF1, ATP5PD, ATP6V0B, ATP6V0E2, ATP6V1B2, ATXN10, AURKAIP1, B2M,
B3GNT9, B4GALT1, B4GAT1, BAD, BANF1, BCAP31, BCAR3, BCL7C, BDH1, BKGD, BLCAP, BLTP3B, BMP4, BNIP3L, BOLA2-SMG1P6, BPGM, BPNT1, BRCC3, BRD7, BRINP3, BRME1, BRMS1L, BROX, BRWD3, BST2,
BTBD6, BTN3A3, BUB1B, BZW2, C17orf58, C1orf198, C2CD2L, C5, C8orf82, C9orf78, CA12, CA8, CAAP1, CAB39L, CABIN1, CADPS2, CALM2, CALR, CAMK2N2, CANT1, CAPN13, CAPN2, CAPNS1, CARHSP1, CASP3,
CBR3, CBX5, CC2D1A, CCDC106, CCDC107, CCDC160, CCDC24, CCDC28B, CCDC43, CCDC50, CCDC51, CCDC91, CCNB1, CCNB2, CCND3, CCNF, CCNO, CCNQ, CCSAP, CCT8, CD151, CD164, CD2AP, CD320, CD82,
CDC25C, CDC27, CDC42BPA, CDC42SE1, CDCA7, CDIP1, CDK11B, CDK2AP2, CDK5RAP2, CDKN1B, CDKN2D, CDKN3, CDR2L, CDS2, CEBPA, CENPF, CENPM, CENPS-CORT, CENPU, CENPW, CEP104, CEP57, CERS6, CERT1, CFAP20,
CHCHD2, CHEK1, CHMP2A, CHMP4C, CHMP5, CHORDC1, CHRAC1, CHST1, CIAO2A, CIAPIN1, CILK1, CIMAP1B, CINP, CISD1, CISD3, CKAP2, CKB, CKLF, CKMT1A, CKMT1B, CKS1B, CLASP1, CLCA2, CLN3, CLPP,
CLSTN1, CMTM8, CNN2, CNOT1, CNOT12, CNOT8, CNOT9, CNRIP1, CNST, CNTD1, CNTLN, CNTN4, CNTNAP2, COASY, COL1A1, COLEC12, COPS5, COPS6, COQ8A, COQ9, CORO1B, COX11, COX7B, CPSF2, CPSF3,
CRABP2, CRACR2B, CRAT, CREB3L4, CRLS1, CRMP1, CSRP1, CSTF2T, CTCF, CTDSP1, CTDSP2, CTDSPL, CTDSPL2, CTNND1, CUL3, CWF19L1, CWF19L2, CXXC1, CYB561D2, CYBA, CYBRD1, CYLD, CYSRT1, D2HGDH, DACH1,
DARS2, DBF4, DCAF12, DCLRE1A, DCTN3, DCTPP1, DCUN1D1, DCXR, DDAH2, DDRGK1, DDX23, DDX39A, DDX52, DDX56, DEF6, DEGS1, DENND11, DENND1A, DENND1B, DENND6A, DERA, DESI2, DGAT1, DGCR6L, DHRS13,
DHX36, DIPK1B, DIS3L, DISP2, DKC1, DLAT, DLG1, DLGAP5, DLX4, DNAAF3, DNAH14, DNAJA1, DNAJA2, DNAJA4, DNAJB11, DNAJC17, DNAJC19, DNTTIP1, DNTTIP2, DOHH, DONSON, DPEP2, DR1, DRC9, DTL,
DTYMK, DUSP16, DUSP5, DUT, DVL3, DYNC1H1, DYNC1LI1, DYNC2I2, DYNLL1, DYNLT2B, DYRK4, E2F1, ECI2, ECSIT, ECT2, EDN2, EEF2KMT, EEFSEC, EFHD1, EFS, EFTUD2, EGFLAM, EGLN1, EGLN3, EHF,
EIF2AK4, EIF2B5, EIF3J, EIF4E3, EIF4G1, EIF6, ELL2, ELMO3, ELOC, ELP6, EMC10, EMC4, EMC7, EMD, ENO1, ENO2, ENSA, EPB41L4A, EPHB3, EPN3, ERBB2, ERBB3, ERC2, ERI2, ERVMER34-1,
ESRP1, ESS2, ETF1, ETV1, ETV6, EVI5L, EXO1, EXOSC10, EXOSC8, EXOSC9, EXT2, EZR, F12, FAAP20, FADD, FAF1, FAIM, FAM110A, FAM177A1, FAM241A, FAM3A, FAM3C, FAM50A, FAM78A, FAN1,
FANCE, FANCG, FBLN1, FBRS, FBXO28, FBXO30, FBXO32, FBXO45, FDX2, FDXR, FEM1B, FEM1C, FERRY3, FEZF2, FGD6, FGF13, FGFR4, FLNA, FLOT1, FLT3LG, FLT4, FLVCR1, FMOD, FN3KRP, FNBP1L,
FOXM1, FOXN3, FOXO4, FOXP1, FOXRED2, FSAF1, FUOM, FUT9, FUZ, FXYD3, FXYD5, FYTTD1, FZD1, G3BP2, GADD45GIP1, GALK2, GALM, GALNT10, GALNT14, GALNT15, GALNT6, GAMT, GANC, GARIN5A, GART,
GATA2, GATB, GATD1, GATM, GBA2, GCAT, GCC1, GCFC2, GDI1, GET3, GGA3, GGPS1, GHDC, GLE1, GLS2, GMPS, GNA13, GNAI2, GNAO1, GNB1, GNB1L, GNB2, GNE, GNPNAT1, GOLGA1,
GOLT1B, GOSR1, GOT2, GPANK1, GPD1L, GPN3, GPR160, GPRC5C, GRB7, GRINA, GRK6, GSDMD, GSK3A, GSPT1, GSTCD, GSTO2, GSTT1, GSTT2B, GTF2A2, GTF2F1, GTF3A, GTPBP1, GUCD1, GUCY1A2, GUCY1B1,
GUK1, GYS1, H1-0, H1-10, H2AJ, H2AZ1, H2AZ2, H3-3B, HAUS7, HAUS8, HCAR1, HDAC4, HDAC8, HDGF, HDGFL2, HDX, HEATR1, HEXIM1, HFE, HGH1, HID1, HINT1, HINT2, HIRIP3, HMGB1,
HMGB2, HMGB3, HMGN2, HMGN3, HMGN5, HMGXB4, HNRNPU, HNRNPUL1, HNRNPUL2, HOXB2, HOXB3, HOXC10, HOXC11, HOXC13, HOXC4, HRAS, HS3ST1, HSD17B12, HSD17B8, HSD3B7, HSP90AA1, HSPA4L, HSPBP1, HSPE1, HSPH1,
HYI, IARS2, ICE2, ICMT, ID1, ID2, IDH1, IDH3B, IER3IP1, IFI30, IFNAR1, IFRD2, IFT27, IGHMBP2, IGSF8, IKBKG, IL11RA, IL17RB, IL1R1, ILK, INAFM2, INO80E, INSIG2, INTS6, INTS7,
INTS8, IP6K1, IPO11, IPO8, IPO9, IRAK1, IRAK1BP1, IRF2BP1, IRF2BP2, IRF6, IRF7, ISCA2, ISYNA1, ITGA3, ITGA6, ITPA, ITPKB, ITPR1, ITPRIPL2, JADE1, JMJD7, JMJD8, JPT1, KANSL1, KASH5,
KAT6A, KAT7, KATNB1, KATNBL1, KAZALD1, KBTBD8, KCNK2, KCNMA1, KCNN4, KCTD1, KCTD2, KCTD20, KDELR1, KDSR, KGD4, KIAA0586, KIF20B, KIF22, KIF24, KIF26A, KIF4A, KLC3, KLF2, KLHDC3, KLHL35,
KMO, KNOP1, KNSTRN, KPNA1, KPNA3, KRABD3, KRI1, KRT7, KRTCAP3, LACTB2, LAGE3, LARS2, LAS1L, LBR, LDLR, LDLRAD3, LDLRAD4, LDLRAP1, LEMD2, LIMCH1, LIMK2, LIN9, LIPE, LITAF, LMAN1,
LMF2, LMO4, LNX1, LNX2, LOC112694756, LONP2, LRATD2, LRFN3, LRIG3, LRP10, LRR1, LRRC26, LRRC31, LRRC45, LRRCC1, LSG1, LSM4, LTBR, LY6E, LYSMD1, MAB21L4, MACIR, MAF1, MAFB, MAGED1,
MAGED4, MAGEF1, MAGI1, MAN1B1, MANF, MANSC1, MAP2K7, MAP3K13, MAP9, MAPK13, MAPK3, MAPKAPK3, MAPRE1, MAST2, MAT2B, MAZ, MBD1, MBOAT2, MCM7, MCM8, MCMBP, MCOLN1, MCUB, MED12, MED17,
MED19, MED24, MED27, MED4, MED6, MEGF6, MELK, MEST, METTL27, METTL2B, MFAP1, MFN2, MFSD2A, MICOS10-NBL1, MICOS13, MIEN1, MIF4GD, MIMS2, MINDY2, MIPEP, MIURF, MKLN1, MKNK2, MLLT1, MLLT11,
MMGT1, MMP15, MMP17, MND1, MON1A, MPC1, MPHOSPH6, MPP3, MPV17L, MPZ, MRE11, MRPL11, MRPL13, MRPL18, MRPL20, MRPL23, MRPL39, MRPL41, MRPL47, MRPL51, MRPL58, MRPS35, MRPS7, MSANTD4, MST1R,
MTCH1, MTERF4, MTFP1, MTFR1, MTMR1, MTMR2, MTMR6, MTO1, MTOR, MTURN, MVB12A, MXD3, MYBL2, MYEF2, MYNN, MYO18A, MYO5B, MZB1, NABP2, NAE1, NAGA, NALF2, NAP1L5, NAPRT, NAPSA,
NAXE, NCAPH2, NCBP2, NCEH1, NCOA2, NDE1, NDOR1, NDST1, NDUFA5, NDUFA6, NDUFA7, NDUFA9, NDUFAB1, NDUFAF1, NDUFAF6, NDUFB6, NDUFB8, NDUFC1, NDUFS7, NDUFS8, NEK2, NEK4, NEK9, NELFB, NES,
NEXMIF, NFATC2IP, NFIA, NFU1, NFX1, NFYC, NGLY1, NHERF2, NIPSNAP1, NKAIN2, NKD1, NKX2-2, NMT1, NOC4L, NOL11, NOL6, NPM2, NR1H2, NR1H3, NR2F1, NR3C1, NRIP1, NRK, NRM, NRSN2,
NSD1, NSF, NSFL1C, NSMF, NSRP1, NT5C, NT5DC2, NTHL1, NTN4, NTPCR, NUB1, NUDC, NUDT16, NUDT4, NUF2, NUP133, NUP43, NUP58, NUP85, NUP93, NUPR2, NUSAP1, NVL, OAF, OAZ3,
ODF2L, OIP5, OSBPL5, OSGIN2, P2RY1, P3H3, PABIR2, PACSIN2, PACSIN3, PAFAH1B3, PAG1, PAGR1, PAK4, PALMD, PANK3, PANK4, PANX1, PAOX, PARD6A, PARG, PARL, PARP1, PARP10, PARP3, PARP9,
PATZ1, PAX2, PAXX, PBK, PBRM1, PBX1, PCBP4, PCDH20, PCDHB11, PCDHGA10, PCDHGA5, PCGF2, PCIF1, PCLAF, PCNP, PCYT1A, PDCD10, PDE12, PDE4B, PDE7A, PDGFD, PDHB, PDIA3, PDZD11, PDZD2,
PEX2, PEX26, PGCKA1, PGK1, PHAF1, PHB1, PHETA2, PHF19, PHF20, PHF20L1, PHF5A, PHKB, PIAS1, PIGN, PIGO, PIGX, PIK3CA, PIP4K2B, PITPNB, PITPNM1, PITRM1, PITX1, PKDREJ, PKN1, PKN2,
PKN3, PLA2G2A, PLAA, PLEKHF2, PLEKHG4, PLIN3, PLIN4, PLK1, PLK4, PLPP4, PLPPR1, PLS3, PM20D1, PMEPA1, PMF1-BGLAP, PMVK, PNKP, PNPLA2, PNPLA3, POC1A, POLDIP3, POLR1B, POLR2C, POLR2E, POLR2F,
POLR2H, POLR2K, POLR2L, POLR2M, POMGNT2, POMP, POU2F3, PPARA, PPARD, PPFIA1, PPFIBP2, PPP1CA, PPP1CC, PPP1R9B, PPP2R1B, PPP2R5A, PPP2R5D, PPP4C, PPP6C, PPY, PRADC1, PRELID1, PRELID2, PRICKLE1, PRIM1,
PRIMA1, PRKAA2, PRKCD, PRMT7, PROB1, PRODH, PROM2, PRORP, PRPF38A, PRPF40A, PRPSAP1, PRR12, PRR14, PRRC2A, PRRG1, PRRG2, PSMB3, PSMC5, PSMD12, PSMD13, PSMD2, PSMD3, PSMD5, PSME3IP1, PSMF1,
PTGES2, PTK6, PTMA, PTPN12, PTPN23, PTPRA, PTTG1, PXK, PXMP4, PYCR2, PYROXD1, RAB14, RAB1B, RAB23, RAB27B, RAB3GAP2, RABL6, RAD21, RAD51, RAD51AP1, RADX, RALGAPB, RALY, RANBP1, RANBP3,
RANBP9, RANGAP1, RAP1GAP, RAPGEF3, RARRES1, RASL11A, RB1, RBBP5, RBIS, RBM42, RBM47, RBM7, RBMXL1, RBX1, RDH10, RDH11, RDM1, RECQL, REEP5, REEP6, RERE, RFC2, RFC4, RFFL, RFX7,
RGPD1, RGS14, RGS3, RHOA, RHOT1, RIBC2, RIC8A, RMI2, RNASEH1, RNASEH2A, RNASEH2B, RNF111, RNF128, RNF135, RNF152, RNF168, RNF187, RNF19A, RNF208, RNF217, RNF40, RNF6, RNPEP, RNPEPL1, ROGDI,
RPA3, RPAP1, RPL15, RPL26L1, RPP25L, RPRD1A, RPS19BP1, RPS6KA4, RRM1, RSF1, RTBDN, RTF1, RTN2, RTN4R, RUBCN, RUNX1, RUVBL1, RYBP, SAAL1, SACM1L, SALL2, SAMD1, SAMD11, SAMD13, SAMM50,
SAP30, SAPCD2, SASH1, SASS6, SAV1, SBDS, SBK1, SCAMP3, SCLT1, SCLY, SCO2, SDC1, SDCCAG8, SDF2L1, SEC14L5, SEC16A, SEC22C, SEC62, SECTM1, SELENOH, SELENOK, SEMA3F, SEMA4A, SENP2, SENP5,
SEPHS2, SEPTIN6, SERINC2, SERINC3, SERTAD4, SET, SETBP1, SETDB2, SF3B2, SGTA, SH3BP4, SH3BP5L, SH3GLB1, SHARPIN, SHB, SHCBP1, SHPRH, SIGMAR1, SIRPA, SIRT2, SIRT3, SIX1, SIX2, SKA1, SKA3,
SKIC3, SLAIN2, SLC10A3, SLC12A4, SLC16A14, SLC16A6, SLC18B1, SLC22A17, SLC25A10, SLC25A17, SLC25A19, SLC25A23, SLC25A4, SLC25A44, SLC27A3, SLC27A4, SLC29A1, SLC35B1, SLC35B4, SLC36A4, SLC38A12, SLC39A3, SLC39A7, SLC39A9, SLC40A1,
SLC44A2, SLC44A4, SLC4A11, SLC6A8, SLC7A8, SLCO2A1, SLFN12, SLFN13, SLIRP, SLMAP, SMAD2, SMAD4, SMAD6, SMARCD2, SMC1B, SMIM22, SMIM44, SMPD1, SMTN, SMU1, SNAP23, SNAP29, SNAP47, SNAPC5, SNF8,
SNRK, SNRPB, SNRPN, SNX18, SON, SORD, SOX12, SPAG5, SPATC1L, SPG11, SPHK1, SPHK2, SPRED1, SPRED2, SPRTN, SPRY1, SPRYD7, SPTBN5, SPTY2D1, SQOR, SRD5A3, SREBF2, SRMS, SRP14, SRP9,
SRRD, SRRM5, SSNA1, SSRP1, SSU72, SSX2IP, ST6GAL1, ST6GALNAC2, STARD3, STAT6, STIP1, STK32B, STMN1, STOM, STOML1, STOML2, STT3B, SUCLA2, SUCLG2, SUFU, SUGT1, SUMO2, SUN2, SUZ12, SVIL,
SWAP70, SYCE2, SYCP2, SYNM, SYNRG, TAB1, TACR2, TAF6, TAFAZZIN, TALDO1, TANK, TAOK2, TARBP1, TASOR, TATDN3, TBC1D10B, TBL1XR1, TBX3, TC2N, TCF12, TCF19, TCIRG1, TCP1, TDP1, TEAD4,
TECR, TEDC2, TENT4B, TERF1, TESK1, TEX2, TEX264, TEX9, TFAM, TFAP2A, TFAP2B, TFB1M, TFEB, TFIP11, TFPT, TFR2, TGFB3, TGFBR3L, THAP7, THBS1, TIMM10, TIMM13, TIMM17A, TIMM21, TIMM8B,
TLCD4, TLE5, TLN1, TLN2, TM4SF1, TMBIM1, TMC5, TMED5, TMEM106C, TMEM123, TMEM134, TMEM141, TMEM14A, TMEM185A, TMEM203, TMEM225B, TMEM268, TMEM45B, TMEM50A, TMEM62, TMEM63A, TMEM63C, TMEM70, TMEM79, TMEM87A,
TMEM8B, TMLHE, TMTC1, TMX2, TMX3, TNNT1, TNPO3, TNXB, TOMM40L, TOMM5, TOP3A, TOPORS, TP53BP1, TP53RK, TPD52, TPM3, TPST2, TPX2, TRAM1, TRAPPC9, TRIM11, TRIM21, TRIM26, TRIM3, TRIM32,
TRIM69, TRIM8, TRIP10, TRIP12, TRIP6, TRMT2A, TRMT6, TRMU, TRPM4, TRPS1, TRPV6, TSC22D1, TSG101, TSKU, TSLIG3B, TSLIG3C, TSNAX, TSPAN1, TSPAN15, TSPAN33, TSPO, TTC28, TTC4, TTC9, TTLL12,
TUBA4A, TUBB, TUBB4B, TUBGCP2, TUBGCP4, TUSC1, UBA3, UBALD2, UBAP1, UBAP2, UBE2A, UBE2C, UBE2J2, UBE2L3, UBE2R2, UBE2S, UBE2T, UBE3A, UBL4A, UBQLN4, UBR1, UBXN11, UCHL1, UFD1, UHMK1,
UNC13B, UNC5B, UNK, UPRT, UQCC2, UQCR10, UQCR11, UQCRC1, UROD, USB1, USP12, USP13, USP18, USP21, USP25, USP4, USP48, USP7, USPL1, UTP6, VARS1, VARS2, VBP1, VCP, VDAC3,
VDR, VPS13D, VPS16, VPS26B, VPS26C, VPS35, VPS35L, VPS39, VPS52, VRK1, VRK3, WBP11, WBP2, WDFY2, WDR53, WDR76, WDR83OS, WDR90, WSB2, WTAP, XAB2, XDH, XPNPEP1, XRCC6, YIPF6,
YOD1, YPEL3, YTHDF3, YWHAB, YWHAQ, YY1AP1, ZBTB44, ZBTB47, ZBTB5, ZBTB7B, ZBTB7C, ZC3HC1, ZDHHC1, ZDHHC16, ZDHHC5, ZFP28, ZFP37, ZFP91, ZFYVE19, ZFYVE26, ZHX1, ZMAT4, ZMPSTE24, ZMYM3, ZMYND19,
ZNF106, ZNF214, ZNF22, ZNF267, ZNF300, ZNF326, ZNF35, ZNF385A, ZNF426, ZNF48, ZNF496, ZNF503, ZNF582, ZNF583, ZNF646, ZNF649, ZNF670, ZNF672, ZNF704, ZNF71, ZNF711, ZNF717, ZNF747, ZNF768, ZNF800,
ZNF830, ZNF883, ZNF90, ZSCAN12, ZSCAN29, ZW10, ZWINT

Study: GSE157383
